BRD-K18059238_GAMMA-LINOLENIC ACID (18:3 n-6)_HA1E_6.0_h_10.0_um
Homo sapiens, Harmonizome dataset LINCS L1000 CMAP Signatures of Differentially Expressed Genes for Small Molecules

Set type: small molecule perturbation
Association: gene-small molecule associations by differential expression of gene following small molecule perturbation
Measurement: gene expression by L1000 assay

Increased expression (156):
1060P11.3, A2M, ADA2, ADAT1, ALOX5, AMIGO2, ANOS1, ASPN, BLNK, BMP4, BTG2, C1QB, CADM1, CALM3, CAMK2N1, CASP1, CASP10, CCND2, CCR2, CD14, CD24, CD86, CD9, CD93, CDC50B,
CDH1, CDS1, CHGB, CHST1, CLEC10A, CLEC2B, COL10A1, COL11A1, COL15A1, COL4A5, COXFA4L2, CPA3, CPE, CRKL, CTNND1, CTSH, CTSZ, CXCL9, CYBB, DENND1B, DIPK1A, EDEM1, ENTPD1, EPCAM, ESRP1,
EVI2A, FAP, FCER1G, FGD6, FGFR2, FGL2, FILIP1L, FRY, FUT1, GABBR2, GCLC, GPNMB, GSDMB, H1-2, H2BC21, H2BC8, HHEX, HLA-DPA1, HLA-DQA1, HLA-DQB1, HOXB2, HSPA6, ICAM1, IFT57, IGFBP2,
IGL, INHBB, IPO13, IRAG2, IRF6, JAG1, KCTD12, KIAA0930, KMO, KRT18, LIMCH1, LPAR6, LYZ, MAOA, MMP2, MMP9, MNDA, MXRA5, NCAPD2, NEB, NELL2, NFE2L3, NIT1, NPTX2, NTS,
NUAK1, ORC1, PCK2, PDE4A, PEG10, PLA2G4A, PLAAT4, PLCB1, PLVAP, PRR15L, PTPRF, PYCARD, QPCT, RAB31, RAPGEF5, RARRES2, RGCC, RGS16, RNF128, RTN1, S100A1, S100A8, S100P, SDC1, SERPINA1,
SERPINF1, SHB, SLC27A3, SLC6A8, SLCO3A1, SNX13, SPRY1, ST18, ST6GALNAC5, STC1, STS, SULF1, TFAP2A, TMEM158, TNFSF10, TPSAB1, TPSB2, TRD, TRDV3, TRIB1, TRIB3, TYROBP, VAMP1, VAMP8, VDR,
VEGFA, VSNL1, VTCN1, XCL1, YWHAH, ZNF331

Decreased expression (75):
SACS, ANXA5, PSIP1, PLAC8, CD59, AKAP12, SLC35B1, MARCKS, TNPO1, TM4SF1, LAMC1, LUC7L3, PCYOX1L, SLC5A6, RPS26, LEPR, XBP1, CDH2, FKBP11, EPN2, CREB3L2, SNHG32, SRPX, OXTR, DAG1,
RBMS1, PCM1, KRT10, NRIP1, CDC25B, HERC5, PHB1, DHX15, LYPLA1, TNFRSF10B, IL6ST, KLF2, NOTCH2, GALNT10, ACBD3, ALDH1A3, TSPAN3, PJA2, NOLC1, STOM, NPY, BST2, CHL1, LPL, DEFB1,
CRNN, SEC24A, HOXC6, FAM30A, FOLR1, TRAM1, PROM1, FABP5, CANT1, TSPAN8, PTGES, SEC61A1, CCNG1, COASY, ENO1, AMD1, SLC26A2, EMP3, PI3, SKP1, RPN2, TENT5A, IMPDH2, SERPINB4, CLINT1
